# EMF-sumo1-1

Organism: Homo sapiens
Source: Enrichr library LINCS L1000 Chem Pert Consensus Sigs
Set type: genes differentially expressed after treatment with a drug or compound
Resource: https://maayanlab.cloud/sigcom-lincs/#/Download

Up-regulated or higher (247):
ACAT2, ACSL5, ADD3, ADGRA3, ADRA2A, AK4, AKAP1, AKAP12, ALCAM, ANKRD10, ANO1, APLP2, AREG, ARHGEF3, ARL6IP1, ARL6IP5, ASRGL1, ATP1A1, ATP6V0E2, B4GALT5, B4GAT1, BAG5, BAZ1A, BCAT1, BCHE,
BEX1, BTBD3, CASP2, CAST, CCN3, CCNA1, CCND1, CD99, CDC20, CDC25A, CDC42EP4, CDH2, CEACAM1, CFI, CHERP, CHORDC1, CHRNA3, CLINT1, CLP1, CLTC, CLU, COQ8A, CPSF6, CREBBP, CRYBG1,
CSK, CSRP2, CTNNA2, CTSG, CTSS, CXADR, CXCL14, DAXX, DDX3X, DNAJC12, DNTTIP2, DPYSL3, DTL, DUSP7, DYRK2, EIF2S3, EIF5A, EREG, ESR1, EXOSC4, FABP4, FABP5, FASTKD5, FHL1, FILIP1L,
FKBP5, FLT3, FSD1, G3BP1, GAL, GAP43, GAS1, GBE1, GBP1, GBP2, GCH1, GLUL, GNAS, GOLIM4, GPM6B, GREB1, GSTA1, GSTP1, HACD2, HEY1, HLA-B, HLA-C, HLA-F, HLX, HNRNPAB,
ID4, IDH1, IFI27, IFI44, IFI6, IGF1, IGFBP2, IRS2, ITGAM, ITPKB, JMJD6, KHDRBS3, KPNA2, L1CAM, LAMP5, LGALS3BP, LMNB1, LOXL1, LRIG1, LRP8, LRRC17, LRRN3, LSM5, LY6E, LY75,
LYPLA1, MAB21L1, MAFB, MARCKS, MEIS1, MRPL12, MSX1, MYBPC1, MYL2, NAA15, NAGPA, NES, NFKBIA, NID1, NOSIP, NSG1, NT5E, NTRK2, NUP210, OAS3, OLFM1, PANX1, PCOLCE2, PDE2A, PDGFRL,
PEG10, PELI1, PIK3R1, PLCB1, PNN, PNP, PODXL, PPP1CA, PPP2CA, PRPF4, PRPH, PSMB8, PTDSS1, PTGER2, PTN, PTTG1, PUF60, RAB2A, RAD9A, RAI2, RBBP6, RBM15, RBP1, RELA, RGS4,
RNASE2, RNF139, RNF38, RNF4, RNPS1, S100A6, SACS, SCAND1, SCG2, SCGB1D2, SCGB2A1, SCGB2A2, SCML1, SELENOP, SF3B4, SFRP1, SLBP, SLC16A1, SLC1A3, SLC30A1, SLC39A14, SLC39A8, SLC43A3, SLC61A1, SLCO3A1,
SLCO4A1, SORD, SOX17, SPON1, SPRY2, SRSF1, STIP1, STUB1, SUV39H1, SV2A, SYT1, TAP1, TATDN2, TCAF1, TCERG1, TFF3, TLR4, TMEM109, TMEM164, TMX4, TNFAIP6, TNFRSF10B, TOB1, TOB2, TRIM14,
TRIM21, TSEN34, TSKU, TSPYL1, TUBB, TUBB2B, TUBB3, TUBB4B, TXLNA, UBQLN2, USP7, VCAN, VDAC1, VGLL4, WDR82, YBX1, YKT6, ZBTB18, ZC3HAV1, ZNF264, ZNF589, ZNF652

Down-regulated or lower (241):
ADAMDEC1, ADGRF5, ADGRG6, AGR2, AKAP9, AKR1B1, ALDH1A3, AMOTL2, AQP3, ARFGEF1, ARHGAP25, ARHGDIB, ARL14, ARL3, ARPC1B, ASNS, ATF3, ATP6V1D, ATP6V1E1, AVPI1, B9D1, BCAS1, BLNK, BPGM, CA2,
CALR, CAMK2N1, CAPG, CAV2, CCN1, CCN2, CCNB1IP1, CCPG1, CD3D, CD52, CEMIP, CHI3L2, CHIC2, CHMP4A, CHMP5, CIRBP, CITED2, CLCA1, CLDN10, CLDN4, CLIC3, COBL, COBLL1, COL1A1, COL2A1,
COL4A3, COL6A3, COL9A3, CPB1, CREB3L2, CRELD2, CSF2RB, CST6, CTBS, CTH, CTSH, CUX1, CXCL1, CYP1B1, DAP3, DDIT3, DEPP1, DHDDS, DLD, DNAJB2, DUS4L, DUSP5, EFNA1, EGR1, EIF1AY,
EIF2S2, EPB41L4B, EPHA2, ERBB2, ERBB4, FA2H, FGF13, FHL2, FIS1, FKBP11, FOS, FOXD1, FUT8, FXYD2, FXYD3, GADD45B, GALC, GCFC2, GOT1, GPRC5A, GRB14, GSAP, HERPUD1, HIGD1A, HMOX1,
HOXC10, HSD17B8, HSPA6, IDH2, IGFBP1, IMPA2, ISCU, ITGB1BP1, JCHAIN, JUP, KCNJ16, KDELR3, KLK6, LACTB2, LCN2, LETMD1, LGALS2, LITAF, LTBP3, LTF, LUM, MACF1, MAGEH1, MAMLD1, MDFIC,
MET, MLH1, MMP1, MNAT1, MOCOS, MORC4, MOSPD1, MUC4, MXRA8, MYO5A, MYO6, MZB1, NAV3, NDRG2, NEBL, NPC2, NR4A1, NT5C2, NUPR1, ODC1, P3H2, PAIP2B, PARL, PCCB, PDE9A,
PDZK1IP1, PGGHG, PHACTR2, PHKA1, PHLDA2, PI3, PIN1, PLA2G2A, PLAAT3, PLCG2, PLK2, PON3, POSTN, POT1, POU2AF1, PPDPF, PSAT1, PTGDS, PTGES, PXDC1, RAB23, RARRES1, RBM3, RGS1, RGS10,
RGS2, RHOB, RMDN1, RND1, RND3, RPA3, RPS4Y1, RUBCNL, S100A7, S100A9, S100P, SCEL, SCNN1A, SCRN1, SEMA3C, SERPINB9, SGPP1, SHTN1, SIK1, SKAP2, SLC11A2, SLC16A4, SLC19A2, SLC38A6, SLC3A1,
SLC4A4, SLC6A14, SMAGP, SNX10, SNX24, SPINK4, SPINT1, SPINT2, SRPK2, ST18, STAMBP, STEAP1, STX7, STX8, SUPV3L1, SVIL, TACC2, TBC1D31, TBC1D9, TCTA, TFPI2, TGFA, TGM2, THBD, TIMP3,
TMEM135, TNFRSF17, TNFSF9, TPSAB1, TRIB3, TUFT1, UFSP2, VAMP8, VEGFA, WASHC4, WDR13, WNT5B, WSB1, WWC3, WWOX, YAP1
